Organism: Homo sapiens
Source: Harmonizome dataset Tahoe Therapeutics Tahoe 100M Perturbation Atlas
Set type: drug perturbation
Association: gene-drug perturbation associations by differential expression of gene following drug perturbation
Measurement: gene expression by RNA-seq

Increased expression (100):
LPIN1, HIF1A, RBM25, DDX5, ADAMTS9, CLTC, MYCN, MEIS2, RPL4, TPST1, PRRC2C, AMBRA1, GPC5, VGF, GNA13, ADGRG6, DHX36, RPS6KC1, PSME4, CNTN4, HSPA8, HIVEP2, TULP4, PLPP1, ARID5B,
MAN1A1, DHX9, AOPEP, RPL3, PPP2R2A, PDZRN3, EWSR1, NUS1, ELP2, CHN1, SCARB2, ARHGAP5, NRIP1, MYH9, PPP2R5E, GLCCI1, ENAH, HNRNPA3, SETD2, GPCPD1, TP53BP1, TPM3, UTP18, ITPRID2, MMP2,
KDM5A, WDR36, ADGRB3, LRPPRC, KPNA1, WAPL, YTHDF3, NCKAP1, TAF1D, MTAP, PBX1, TEX10, PJA2, LARP4B, MSMO1, PPM1D, LDHB, GULP1, CRY1, HACD3, AHR, SKIC3, IL6ST, MRPL3, YY1AP1,
ACSL3, SPTBN1, AQR, ATAD1, ANKRD50, PNPT1, ENPP2, HSP90AB1, UCK2, EIF4G1, PCBP3, SQLE, POLA1, DHX15, UBE2V1, MORF4L1, DNAJC13, PLEKHA5, TMEM131, PCNX1, UNC5C, DDX3Y, GAB2, KCNQ5, NES

Decreased expression (100):
- GAPDH (glyceraldehyde-3-phosphate dehydrogenase)
- AKAP12 (A-kinase anchoring protein 12)
- IGF2 (insulin like growth factor 2)
- NDRG1 (N-myc downstream regulated 1)
- ACTG1 (actin gamma 1)
- VIM (vimentin)
- HSP90B1 (heat shock protein 90 beta family member 1)
- RPS6 (ribosomal protein S6)
- VCL (vinculin)
- EXT1 (exostosin glycosyltransferase 1)
- P4HA1 (prolyl 4-hydroxylase subunit alpha 1)
- NRG1 (neuregulin 1)
- TPT1 (tumor protein, translationally-controlled 1)
- PTPRD (protein tyrosine phosphatase receptor type D)
- RPL23 (ribosomal protein L23)
- RPLP1 (ribosomal protein lateral stalk subunit P1)
- PABPC1 (poly(A) binding protein cytoplasmic 1)
- PTMA (prothymosin alpha)
- RPL19 (ribosomal protein L19)
- FTL (ferritin light chain)
- DCAF7 (DDB1 and CUL4 associated factor 7)
- RPS3 (ribosomal protein S3)
- RPS8 (ribosomal protein S8)
- RPS24 (ribosomal protein S24)
- TOP2A (DNA topoisomerase II alpha)
- TMSB10 (thymosin beta 10)
- TIMP3 (TIMP metallopeptidase inhibitor 3)
- FAM13A (family with sequence similarity 13 member A)
- LSAMP (limbic system associated membrane protein)
- RPL37A (ribosomal protein L37a)
- CDH10 (cadherin 10)
- RPL31 (ribosomal protein L31)
- HELZ (helicase with zinc finger)
- RPL34 (ribosomal protein L34)
- FMN1 (formin 1)
- RPS12 (ribosomal protein S12)
- RPS19 (ribosomal protein S19)
- HSPA5 (heat shock protein family A (Hsp70) member 5)
- RPL35A (ribosomal protein L35a)
- RAB1A (RAB1A, member RAS oncogene family)
- LINGO2 (leucine rich repeat and Ig domain containing 2)
- B2M (beta-2-microglobulin)
- RPL11 (ribosomal protein L11)
- CADM1 (cell adhesion molecule 1)
- MEF2A (myocyte enhancer factor 2A)
- LIMCH1 (LIM and calponin homology domains 1)
- PDE4D (phosphodiesterase 4D)
- ASPH (aspartate beta-hydroxylase)
- REV3L (REV3 like, DNA directed polymerase zeta catalytic subunit)
- DPH6 (diphthamine biosynthesis 6)
- IER3 (immediate early response 3)
- AGAP1 (ArfGAP with GTPase domain, ankyrin repeat and PH domain 1)
- RPL7A (ribosomal protein L7a)
- RPS27 (ribosomal protein S27)
- NPAS2 (neuronal PAS domain protein 2)
- GBE1 (1,4-alpha-glucan branching enzyme 1)
- RAB7A (RAB7A, member RAS oncogene family)
- RPL12 (ribosomal protein L12)
- SLC6A6 (solute carrier family 6 member 6)
- RPL7 (ribosomal protein L7)
- RPS14 (ribosomal protein S14)
- RPS16 (ribosomal protein S16)
- ENO1 (enolase 1)
- WDR45B (WD repeat domain 45B)
- TPR (translocated promoter region, nuclear basket protein)
- PGK1 (phosphoglycerate kinase 1)
- ERRFI1 (ERBB receptor feedback inhibitor 1)
- EFNA5 (ephrin A5)
- DTNA (dystrobrevin alpha)
- RPLP0 (ribosomal protein lateral stalk subunit P0)
- TRIO (trio Rho guanine nucleotide exchange factor)
- ZMIZ1 (zinc finger MIZ-type containing 1)
- TAF15 (TATA-box binding protein associated factor 15)
- RPS27A (ribosomal protein S27a)
- IGFBP3 (insulin like growth factor binding protein 3)
- ARIH1 (ariadne RBR E3 ubiquitin protein ligase 1)
- TLE4 (TLE family member 4, transcriptional corepressor)
- MACF1 (microtubule actin crosslinking factor 1)
- P4HB (prolyl 4-hydroxylase subunit beta)
- KTN1 (kinectin 1)
- RPL37 (ribosomal protein L37)
- ACBD6 (acyl-CoA binding domain containing 6)
- IMMP2L (inner mitochondrial membrane peptidase subunit 2)
- FLNB (filamin B)
- CSNK1A1 (casein kinase 1 alpha 1)
- ANGPTL4 (angiopoietin like 4)
- LPP (LIM domain containing preferred translocation partner in lipoma)
- HILPDA (hypoxia inducible lipid droplet associated)
- TPM1 (tropomyosin 1)
- PTPRM (protein tyrosine phosphatase receptor type M)
- NALF1 (NALCN channel auxiliary factor 1)
- LOC102724023 (glutamine amidotransferase class 1 domain containing 3B)
- RPL28 (ribosomal protein L28)
- EIF1 (eukaryotic translation initiation factor 1)
- KCNMA1 (potassium calcium-activated channel subfamily M alpha 1)
- SCN9A (sodium voltage-gated channel alpha subunit 9)
- ATXN1 (ataxin 1)
- PHF21A (PHD finger protein 21A)
- COL1A1 (collagen type I alpha 1 chain)
- RPS29 (ribosomal protein S29)

Gene set: Vortioxetine_CHP-212
Vortioxetine perturbation in CHP-212 cell line (Tahoe Therapeutics)
